Organism: Homo sapiens
Source: BioGRID ORCS
Library: CRISPRn UPS targeted library (Bonifacino, 2019) (CRISPRn, knockout, Cas9)
Format: Pool, phenotype screen
Genes scored: 661
Analysis: MaGeCK
Hit criterion: Score.1 (MaGeCK Score) < 0.0001
Study: Jia R (2021), PMID 33577797

Hits (13):
- PSMB10 (proteasome 20S subunit beta 10): MaGeCK Score 8.25e-17
- FBXO31 (F-box protein 31): MaGeCK Score 1.25e-16
- WWP2 (WW domain containing E3 ubiquitin protein ligase 2): MaGeCK Score 9.2e-15
- ZNRF1 (zinc and ring finger 1): MaGeCK Score 3.54e-13
- RSPRY1 (ring finger and SPRY domain containing 1): MaGeCK Score 1.65e-12
- AMFR (autocrine motility factor receptor): MaGeCK Score 1.33e-11
- GAN (gigaxonin): MaGeCK Score 5.06e-11
- KLHL36 (kelch like family member 36): MaGeCK Score 8.16e-11
- USP10 (ubiquitin specific peptidase 10): MaGeCK Score 5.6e-10
- FBXL9P (F-box and leucine rich repeat protein 9, pseudogene): MaGeCK Score 6.85e-10
- CYLD (CYLD lysine 63 deubiquitinase): MaGeCK Score 6.35e-07
- FBXL8 (F-box and leucine rich repeat protein 8): MaGeCK Score 1.04e-05
- N4BP1 (NEDD4 binding protein 1): MaGeCK Score 1.62e-05

Screen: Regulators of  LC3B in H4
KO of the hit gene results in decreased levels of LC3B as measured by a fluorescent reporter and FACS
Cells: H4 (Glioma Cell Line)
Setup: Timecourse, 21 Days
Phenotype: protein/peptide accumulation
